Organism: Homo sapiens
Source: PTMsigDB
Category: sites that change under a drug in P100 assays

Proteins with sites that go up (88):
- ANP32A (acidic nuclear phosphoprotein 32 family member A): S17 up
- ERC1 (ELKS/RAB6-interacting/CAST family member 1): S21 up
- CLASP1 (cytoplasmic linker associated protein 1): T798 up
- SH3GL1 (SH3 domain containing GRB2 like 1, endophilin A2): S288 up
- MKI67 (marker of proliferation Ki-67): S1937 up; T401 up; S1207 up
- RPLP1 (ribosomal protein lateral stalk subunit P1): S104 up
- PLEC (plectin): S4386 up
- RANBP2 (RAN binding protein 2): S1509 up
- CALU (calumenin): S77 up; S69 up
- ZNF318 (zinc finger protein 318): S1856 up
- TRIM28 (tripartite motif containing 28): S473 up
- SMAD1 (SMAD family member 1): S132 up
- LRRC41 (leucine rich repeat containing 41): T327 up
- BIN1 (bridging integrator 1): S331 up
- MTFR1 (mitochondrial fission regulator 1): S119 up
- LMNB1 (lamin B1): T20 up
- TNFAIP3 (TNF alpha induced protein 3): S573 up
- RBM33 (RNA binding motif protein 33): S973 up
- OGA (O-GlcNAcase): T709 up
- KMT2D (lysine methyltransferase 2D): S3130 up
- TBC1D4 (TBC1 domain family member 4): S318 up
- CAMKK2 (calcium/calmodulin dependent protein kinase kinase 2): S511 up
- DTNA (dystrobrevin alpha): S662 up
- SEPTIN7 (septin 7): T332 up
- RANBP1 (RAN binding protein 1): S60 up
- NUCLEOLIN (nucleolin multifunctional protein): S67 up
- FAM110B (family with sequence similarity 110 member B): S173 up
- VIM (vimentin): S430 up
- MTDH (metadherin): S298 up
- INO80C (INO80 complex subunit C): S26 up
- NOP56 (NOP56 ribonucleoprotein): S563 up
- PCM1 (pericentriolar material 1): S93 up
- RPS6 (ribosomal protein S6): S236 up
- CFL1 (cofilin 1): S41 up
- TUBB4A (tubulin beta 4A class IVa): S172 up
- CEP131 (centrosomal protein 131): S78 up
- ZYX (zyxin): S281 up
- HMGN5 (high mobility group nucleosome binding domain 5): T31 up
- ANAPC1 (anaphase promoting complex subunit 1): S688 up
- H1-10 (H1.10 linker histone): S31 up
- PFKFB2 (6-phosphofructo-2-kinase/fructose-2,6-biphosphatase 2): S466 up
- WDR43 (WD repeat domain 43): S431 up
- PSMD11 (proteasome 26S subunit, non-ATPase 11): S14 up
- CDC25B (cell division cycle 25B): S321 up
- ATRX (ATRX chromatin remodeler): S316 up
- ZNF462 (zinc finger protein 462): T1008 up
- CDC42BPA (CDC42 binding protein kinase alpha): S1629 up
- TPD52L2 (TPD52 like 2): S166 up
- HNRNPM (heterogeneous nuclear ribonucleoprotein M): S452 up
- TRAFD1 (TRAF-type zinc finger domain containing 1): S470 up
- PUM1 (pumilio RNA binding family member 1): S209 up
- DCAF1 (DDB1 and CUL4 associated factor 1): S1000 up
- EDC4 (enhancer of mRNA decapping 4): T693 up
- SALL2 (spalt like transcription factor 2): S684 up
- AFF1 (ALF transcription elongation factor 1): S588 up
- WDR62 (WD repeat domain 62): S1123 up
- CARHSP1 (calcium regulated heat stable protein 1): S30 up
- FBL (fibrillarin rRNA 2'-O-methyltransferase): S124 up
- TRIO (trio Rho guanine nucleotide exchange factor): S1779 up
- MEPCE (methylphosphate capping enzyme): S254 up
- NKTR (natural killer cell triggering receptor): S379 up
- PARP4 (poly(ADP-ribose) polymerase family member 4): S1722 up
- CHAMP1 (chromosome alignment maintaining phosphoprotein 1): S311 up
- USF2 (upstream transcription factor 2, c-fos interacting): S222 up
- HNRNPK (heterogeneous nuclear ribonucleoprotein K): S216 up
- RIPK1 (receptor interacting serine/threonine kinase 1): S320 up
- USP19 (ubiquitin specific peptidase 19): S183 up
- ADD3 (adducin 3): S681 up
- CDC42BPB (CDC42 binding protein kinase beta): S1690 up
- NCOA3 (nuclear receptor coactivator 3): S857 up
- USF1 (upstream transcription factor 1): S186 up
- KALRN (kalirin RhoGEF kinase): S1773 up
- UBAP2L (ubiquitin associated protein 2 like): S609 up
- MAP2K2 (mitogen-activated protein kinase kinase 2): T394 up
- MAPK14 (mitogen-activated protein kinase 14): Y182 up
- ZC3H11A (zinc finger CCCH-type containing 11A): S290 up
- HSPB1 (heat shock protein family B (small) member 1): S15 up
- AJM1 (apical junction component 1 homolog): S109 up
- CTNNB1 (catenin beta 1): S552 up
- SNX6 (sorting nexin 6): S316 up
- MATR3 (matrin 3): T150 up
- HERC2 (HECT and RLD domain containing E3 ubiquitin protein ligase 2): S2454 up
- TTC28 (tetratricopeptide repeat domain 28): S2224 up
- DDX10 (DEAD-box helicase 10): S831 up
- BAD (BCL2 associated agonist of cell death): S99 up
- EEF2 (eukaryotic translation elongation factor 2): T54 up
- PDHA1 (pyruvate dehydrogenase E1 subunit alpha 1): S293 up
- FRMD4A (FERM domain containing 4A): S604 up

Proteins with sites that go down (65):
- ADD1 (adducin 1): S12 down
- ARHGEF17 (Rho guanine nucleotide exchange factor 17): S914 down
- ARHGEF40 (Rho guanine nucleotide exchange factor 40): S262 down
- BCLAF1 (BCL2 associated transcription factor 1): S648 down
- BET1L (Bet1 golgi vesicular membrane trafficking protein like): S9 down
- BRIP1 (BRCA1 interacting DNA helicase 1): S206 down
- CAP1 (cyclase associated actin cytoskeleton regulatory protein 1): S308 down
- CARMIL2 (capping protein regulator and myosin 1 linker 2): S1381 down
- CCDC88A (coiled-coil and HOOK domain protein 88A): S1653 down
- CCNYL1 (cyclin Y like 1): S95 down
- CD2BP2 (CD2 cytoplasmic tail binding protein 2): S195 down
- CDC42EP4 (CDC42 effector protein 4): S292 down
- CERT1 (ceramide transporter 1): S132 down
- CHCHD3 (coiled-coil-helix-coiled-coil-helix domain containing 3): S50 down
- CLNS1A (chloride nucleotide-sensitive channel 1A): S102 down
- CNOT2 (CCR4-NOT transcription complex subunit 2): S165 down
- CSNK1D (casein kinase 1 delta): S328 down
- CSPP1 (centrosome and spindle pole associated protein 1): S459 down
- CTNNA1 (catenin alpha 1): S641 down
- DSTN (destrin, actin depolymerizing factor): S3 down
- EML4 (EMAP like 4): S144 down
- FAM117A (family with sequence similarity 117 member A): S145 down
- FARSA (phenylalanyl-tRNA synthetase subunit alpha): S301 down
- FHIP1B (FHF complex subunit HOOK interacting protein 1B): S859 down
- FKBP3 (FKBP prolyl isomerase 3): S152 down
- GIPC1 (GIPC PDZ domain containing family member 1): S232 down
- GLYR1 (glyoxylate reductase 1 homolog): S130 down
- HP1BP3 (heterochromatin protein 1 binding protein 3): S465 down
- ITSN1 (intersectin 1): S986 down
- IVNS1ABP (influenza virus NS1A binding protein): S246 down
- JMJD1C (jumonji domain containing 1C): S284 down
- KDM5A (lysine demethylase 5A): S204 down
- LASP1 (LIM and SH3 protein 1): T104 down
- MAP1B (microtubule associated protein 1B): S1427 down
- MAP3K2 (mitogen-activated protein kinase kinase kinase 2): S153 down
- MAP7D1 (MAP7 domain containing 1): S232 down
- MAPKAPK5 (MAPK activated protein kinase 5): T368 down
- MTFR1L (mitochondrial fission regulator 1 like): S238 down
- MYPN (myopalladin): S101 down
- NAB2 (NGFI-A binding protein 2): S159 down
- NCOA7 (nuclear receptor coactivator 7): S89 down
- NEK4 (NIMA related kinase 4): S563 down
- NPHP4 (nephrocystin 4): S142 down
- PLIN3 (perilipin 3): S241 down
- PML (PML nuclear body scaffold): S505 down
- PPIG (peptidylprolyl isomerase G): T358 down
- RALBP1 (ralA binding protein 1): S645 down
- RBBP5 (RB binding protein 5, histone lysine methyltransferase complex subunit): S497 down
- RBM23 (RNA binding motif protein 23): S140 down
- RBM8A (RNA binding motif protein 8A): S24 down
- RRAGC (Ras related GTP binding C): T394 down
- SENP6 (SUMO specific peptidase 6): S221 down
- SH3BP4 (SH3 domain binding protein 4): S246 down
- SMAD2 (SMAD family member 2): T8 down
- SMARCA4 (SWI/SNF related BAF chromatin remodeling complex subunit ATPase 4): S1417 down
- SRSF11 (serine and arginine rich splicing factor 11): S449 down
- SRSF2 (serine and arginine rich splicing factor 2): T25 down
- TCP11L1 (t-complex 11 like 1): S55 down
- TMPO (thymopoietin): S424 down; S306 down
- TNS4 (tensin 4): S253 down
- TTN (titin): S33614 down
- U2AF2 (U2 small nuclear RNA auxiliary factor 2): S2 down
- UBR4 (ubiquitin protein ligase E3 component n-recognin 4): S625 down
- ZNF592 (zinc finger protein 592): S322 down
- ZNF609 (zinc finger protein 609): S758 down

Proteins with sites that go both ways (8):
- LARP1 (La ribonucleoprotein 1, translational regulator): S824 up; T788 down
- ACIN1 (apoptotic chromatin condensation inducer 1): S561 down; S710 up
- AKAP13 (A-kinase anchoring protein 13): S2563 up; S1876 down
- SRRM2 (serine/arginine repetitive matrix 2): S1857 up; S876 down; S783 down
- ALS2 (alsin Rho guanine nucleotide exchange factor ALS2): S1335 up; S466 down
- NUMA1 (nuclear mitotic apparatus protein 1): S1225 up; S1840 down
- AHNAK (AHNAK nucleoprotein): T2845 up; S210 up; S5552 up; T4766 up; S5739 down
- CNOT12 (CCR4-NOT transcription complex subunit 12): S672 down; S1029 up; S1297 up

Signature: SEMAGACESTAT
